Set: CPC019 HT29 6H-BRD-K71303366-10.0
Species: Homo sapiens
Database: Enrichr library LINCS L1000 Chem Pert
Set type: genes differentially expressed after treatment with a drug or compound
Resource: https://clue.io/

Up-regulated or higher (27):
- APOBR (apolipoprotein B receptor)
- ARHGAP28 (Rho GTPase activating protein 28)
- ATP6V0E1 (ATPase H+ transporting V0 subunit e1)
- BATF (basic leucine zipper ATF-like transcription factor)
- CA12 (carbonic anhydrase 12)
- CACYBP (calcyclin binding protein)
- CBFA2T2 (CBFA2/RUNX1 partner transcriptional co-repressor 2)
- CBLL1 (Cbl proto-oncogene like 1)
- CD93 (CD93 molecule)
- CDC40 (cell division cycle 40)
- DHX9 (DExH-box helicase 9)
- DSG2 (desmoglein 2)
- DUSP26 (dual specificity phosphatase 26)
- EDA2R (ectodysplasin A2 receptor)
- EP400 (E1A binding protein p400)
- EXT1 (exostosin glycosyltransferase 1)
- HHEX (hematopoietically expressed homeobox)
- HSD17B11 (hydroxysteroid 17-beta dehydrogenase 11)
- KAT8 (lysine acetyltransferase 8)
- NAXD (NAD(P)HX dehydratase)
- NOTCH1 (notch receptor 1)
- PSMC6 (proteasome 26S subunit, ATPase 6)
- RBM48 (RNA binding motif protein 48)
- SLC22A1 (solute carrier family 22 member 1)
- UBE2J1 (ubiquitin conjugating enzyme E2 J1)
- ZNF821 (zinc finger protein 821)
- ZNF83 (zinc finger protein 83)

Down-regulated or lower (9):
BEND5, CUL9, GNAS, HTR2C, KRIT1, MTCL1, NRG1, PLCB3, WASHC3
